K562 THIOTEPA 10NM 24H
Homo sapiens, Enrichr library Sciplex Drug Perturbation Signatures 2025

Set type: genes differentially expressed after treatment with a drug or compound
Resource: https://jaspar.elixir.no/

Up-regulated or higher (500):
AARSD1, ABHD18, ACACA, ACBD3, ACD, ACER3, ACSL4, ACTR3, ADAMTS3, ADGRB3, ADGRV1, AHCTF1, AIMP1, AKAP8L, AKAP9, ALG8, ANAPC5, ANKRD13C, ANKRD27, ANKRD28, ANKS1A, ANTXR2, ANXA7, APOBEC3C, AQR,
ARGLU1, ARID1A, ARID2, ASH1L, ATAD2, ATF6, ATM, ATP2B1, ATP2C1, ATP5F1B, ATP6V0E1, ATP6V1A, ATXN2, BCL2L13, BCLAF1, BID, BIRC6, BMPR2, BNIP2, BNIP3L, BRAF, BRF1, BRIP1, C2CD2, CALR,
CAMKMT, CAPZA1, CASK, CASP2, CCAR1, CCDC18, CCDC91, CCSER2, CCT2, CD55, CD63, CDC14A, CDC73, CDK2, CDK6, CEBPZ, CENPC, CENPF, CEP350, CEP95, CEPT1, CHCHD2, CHST11, CLASP1, CLIC1,
CLIC2, CLIP1, CLTC, CMIP, CNKSR3, CNOT10, CNST, COPB2, COX6C, CPED1, CPPED1, CRADD, CRCP, CREB1, CRK, CRLS1, CRPPA, CSTPP1, CTNNB1, CUX1, DAB2, DCAF1, DDX56, DDX6, DDX60L,
DEAF1, DEK, DENND1A, DGCR2, DHCR7, DHX9, DIPK1A, DLG1, DMTF1, DNAJB14, DNAJB6, DNM2, DOT1L, DPF2, DSCAM, DYM, DYNC1LI1, DYRK1A, EEA1, EIF3A, EIF3I, EIF3J, EIF4G3, EIF5, ELP4,
EML4, ERBIN, ERC1, EXOC6, EZR, FAM133B, FAM222B, FANCD2, FARS2, FBXO22, FBXO31, FCHO1, FCHSD2, FERMT3, FLNB, FNDC3B, FOXN2, FSCN1, FTL, FUS, FUT8, GALE, GCN1, GDF15, GDI2,
GDNF, GEN1, GFOD1, GIGYF2, GIPR, GMDS, GNAI3, GNAQ, GNB1, GOLIM4, GPAT3, GTF2I, GTF3C1, H1-2, HADHA, HADHB, HBE1, HBG2, HECTD1, HECW2, HERPUD2, HIBCH, HIC2, HIP1, HM13,
HMBOX1, HMGCS1, HNRNPA2B1, HNRNPD, HNRNPM, HPCAL1, HSPA8, HSPA9, IDI1, IGF2BP1, IGF2R, IMMP2L, INSIG1, IPO9, ITCH, KAT6A, KDM4C, KDM5B, KDM6A, KEAP1, KIAA0513, KIF13A, KIF2A, KLHDC4, KLHL23,
KMT2A, KNL1, KPNA1, KPNA3, KPNA6, KTN1, LARP1B, LBR, LCORL, LDHA, LEPROT, LMAN1, LMBR1, LMNA, LNPEP, LRIF1, LRP8, LRPPRC, MADD, MAP4K3, MAPK1, MAPK14, MAPK8, MARCHF6, MARCHF8,
MARK2, MARK4, MASTL, MBOAT2, MCFD2, MCM7, MEF2C, MEIOB, METAP2, MICOS10, MICU2, MKI67, MLXIP, MOSMO, MPHOSPH9, MRRF, MTHFR, MTMR12, MTSS2, MYO18A, MYO1D, MYO1F, NAA15, NAA25, NCAM2,
NCOA7, NDUFV3, NECTIN2, NEK7, NF1, NHLRC2, NKIRAS1, NKTR, NLK, NPLOC4, NQO2, NR6A1, NSD2, NSUN4, NSUN6, NUCB1, NUP54, NUP93, NVL, OLA1, OSBPL8, P2RX1, P4HA1, PABPC1, PARD3,
PARD3B, PARN, PARP4, PCDH9, PCMTD1, PCYOX1, PDHX, PDIA3, PDLIM7, PDS5A, PFN1, PGAP2, PHF14, PI4KA, PIAS1, PIK3C2A, PIK3CB, PILRB, PITHD1, PKN2, PLA2G12A, PLEC, PLEKHM2, POFUT4, POLR1B,
POTEF, PPFIA1, PPHLN1, PPIA, PPM1F, PPP1R9B, PPP2R5D, PPP6R3, PRAME, PRDM4, PRDX5, PRKAR2A, PRKCB, PRKCI, PRKCSH, PRKDC, PRKRIP1, PRMT2, PRPF40A, PRR11, PRR14L, PRRC2B, PRRC2C, PSMA1, PSMC6,
PSMD1, PTDSS1, PTH2R, PTK2, PTP4A2, QRSL1, QTMAN, RAB10, RAB11FIP3, RAB28, RAB31, RAB40C, RABEP1, RABGAP1, RANBP2, RBM33, RBM8A, RBMX, RCOR1, RERE, RERG, RHD, RHOA, RIOK3, RNF138,
RNF216, RNF24, RNF43, RPL3, RPLP0, RPLP1, RPS11, RPS2, RPS21, RPS28, RPS5, RPS9, RRAS2, RREB1, RTN2, RTN3, RUFY2, RYBP, SAE1, SASH1, SCAF4, SCD, SCFD1, SCFD2, SCG3,
SCN9A, SDHB, SEC61A1, SEPTIN6, SET, SF3B1, SFMBT2, SFT2D2, SFTPA2, SH3BP5, SIK3, SIPA1L3, SIRAL2, SLC25A12, SLC2A3, SLC35F5, SLC39A6, SLC6A4, SLC9A8, SMAD2, SMC6, SMCHD1, SNF8, SNRNP40, SNX13,
SOAT1, SON, SORT1, SOX6, SPAG9, SPATS2, SPATS2L, SPG7, SPIRE1, SPRED2, SQLE, SQSTM1, SRRM1, SRSF11, SSX2IP, STAT3, STAT5A, STAT6, STAU2, STIL, STIM1, STIM2, STRBP, STT3A, STX6,
STXBP5, SUMF1, SUPV3L1, SUSD1, TAMM41, TANGO2, TAOK3, TASP1, TBC1D5, TBL1X, TCEA1, TCF25, TENT4A, TET1, TEX10, THAP12, THRB, THSD4, TMCO1, TMEM135, TMEM214, TMEM41A, TNKS, TNKS2, TNPO3,
TOM1L2, TOP1, TPT1, TPX2, TRAK2, TRAP1, TRIM33, TRIM66, TRMT1L, TSG101, TUBB6, TXNRD1, UBA2, UBE2E1, UBE2H, UBE2K, UBE2L3, UBR3, UBTF, UCP2, UGGT1, UPF2, USP14, USP3, USP34,
USP6NL, UVRAG, VAPB, VIM, VPS13B, VPS41, VTI1A, VWDE, WASL, WDFY3, WDHD1, WDR20, WDR70, YIPF1, ZC3H8, ZDHHC17, ZFAND3, ZFAND6, ZFPM2, ZNF106, ZNF367, ZNF398, ZNF592, ZNF638, ZNF714

Down-regulated or lower (500):
DYNC1LI2, SLF2, GALNT2, PITRM1, HBS1L, VAPA, IREB2, STARD7, CCNI, CBFA2T2, HNRNPR, PPIL2, TTC7B, MYL6, MFHAS1, KIF14, EPHB6, TTF2, UBR4, TNPO1, SETD2, CYRIB, ZMYND8, PUS7, NR2C1,
AIG1, UCK2, ENO1, SLC35D1, BAZ2B, CCNT1, SEMA4B, UBL4A, PHF3, MYLIP, CENPK, CMSS1, FOXP1, TOR1AIP2, SLC38A1, GAPVD1, SCAF8, RASA2, SLC25A21, UTP6, NDRG3, SLC2A1, TAF3, ODF2, PPP6R2,
ABHD3, GSE1, SIPA1L1, TRIP11, LDLR, SNTB2, WDR45, SFPQ, IQSEC1, XPR1, DDOST, MROH1, TNIK, SEC13, CAB39, NCALD, SUSD6, DDX46, ST8SIA6, PTPRB, CCT4, ZBTB38, ZNF195, SND1, CTCF,
ATP1B3, PSPC1, DCAF6, FDFT1, TM9SF3, ARPC3, IGF1R, UBE2D2, DNAH8, ANKIB1, RPS6KA5, CFAP20DC, MICU1, FAM13B, ATP2A2, FBXL20, CCNL2, PELI1, TTC17, MAML2, RBM25, MKNK1, MFSD11, SPATA17, GTF2IRD1,
EWSR1, PHACTR4, HP1BP3, CHD4, CSPP1, VTA1, ZNRF3, SEL1L, RAP1B, TMEM43, RPL37, DNAJC3, MRTO4, VCL, PMEPA1, H2AZ2, NSRP1, MBNL1, ZNF280B, TMSB10, ARIH1, BHLHE40, DAPK1, GOLPH3, DNPEP,
MTMR14, PTPN12, THADA, RFWD3, STON2, ANK3, HIBADH, TTC21B, COMT, UBAC1, FGD6, RPS6, WDR44, ARF1, STEAP1B, RHOT1, SETX, PPARGC1B, LDAH, PRMT3, RRP36, RPL30, DGKD, GORASP2, FBXO42,
E2F3, ZNF451, MCPH1, ITPR2, KEL, PPP2R5A, DROSHA, UBE3D, PDE7A, GMPR, ARHGAP6, RBPJ, SLC39A11, ACTR2, ILRUN, POLR2B, SAFB2, SERBP1, RNPEP, RFESD, SCAND3, ZYG11A, RLF, AARS1, MAN2A1,
UBN2, MCAM, NUP214, RTN4, BIN3, AKAP10, SGMS1, AMMECR1, CARS1, ANKRD11, TANK, CBFB, MAZ, NEK1, SLC19A2, MTG2, MTM1, FAM117A, YARS1, ZNF621, NOC2L, MBNL2, ATG2B, NPM1, PPME1,
NAPEPLD, DOCK2, HSPA5, TNRC6B, PTPN7, RICTOR, NRF1, SOS1, SART1, CDK19, UBE2V2, CALU, HSP90AB1, AK1, FAM168A, NCAPG2, PDSS2, MYCBP2, CMBL, GSTO1, THUMPD2, GGPS1, FBXW11, FNDC3A, MEIS2,
TGFBR3, PPIB, KLHDC10, HERC2, FTO, MRPL13, KIAA0586, DHX34, MFN2, TRPC4AP, ZRANB2, CALN1, DMXL1, VEZT, SPC25, TAB2, SAMD4A, MED12, KDM4B, RAB11FIP1, ABCA3, LZIC, EIF3M, CCM2, ACYP2,
DNAJC11, PDPK1, NEBL, TFDP2, TMEM245, USP15, PTPN2, DYNC2I1, RPL37A, GEMIN5, ESRRA, SMARCC1, TIMM23, BTBD1, SACK1A, DCTN4, TCP1, AAK1, H2AC6, IGFBP5, KPNA4, KCNH5, PLOD3, SYNJ2, MCU,
GART, BLTP1, ZMYM1, DENND4C, TNFAIP8, LRP6, AAGAB, CDIN1, CCND3, ANGPT1, EEF1D, CELF1, ARMC10, TRMU, RUSC2, GABRG3, DNAJB12, ZNF124, TMBIM6, LYN, ST6GAL1, BAZ1B, ALDH1A2, CDC37, ZNF644,
KRI1, P4HB, ELOVL5, ABCC5, PRDX1, KLHL22, ATF7IP2, BST2, SNRNP70, CSE1L, GOLGA4, USP48, SLC10A7, ST3GAL2, AGO3, ANKRD36C, CDK12, SCAP, ASPM, CARS2, RELN, TAF13, SLC16A1, ABCC4, SETD5,
PROS1, CTDSPL, MIB1, H2BC8, PAFAH1B1, DHX30, TAF1, ATP2A3, CMTM4, MESD, RETREG3, GALK2, SMYD3, TXNIP, TOX4, PPM1E, YBX1, PPA1, RHAG, PRR16, RPL27A, CIAO2A, ASXL2, CERS6, PRKAR2B,
DHX15, RFX3, TCF12, TIMP1, HSPA4, FAM168B, DCHS2, DARS1, CDC25C, VCP, MYO16, DIAPH1, SNRPB, PCCA, MED15, ZNF800, HSP90B1, BAZ1A, MED13, PLOD1, PCSK9, FKBP5, ACSM3, MAD1L1, RPRD1A,
CREB3L2, KDM2A, TMEM230, SERPINA2, ESF1, CKB, TENT2, NAPG, FKBP15, LPCAT3, THOC2, GLMN, NAV1, ATG5, ACTG1, BTBD7, CEP85L, NSMCE2, ACSL3, FHIT, MARCHF3, ASAP1, MGA, GRAP2, MICAL3,
MYO3B, SMARCC2, AGPS, RNF115, VWA8, SZRD1, TNRC6A, BCL2L1, NCOA2, GALNTL6, HYCC1, GNL3, KBTBD2, MAP3K20, ZEB2, PFKFB3, KMT2C, ZKSCAN1, ARHGAP21, GATAD1, SETDB1, ATXN7L1, FASTKD1, FGF13, RCC2,
UBR2, PCM1, GDA, MAML3, PSMG2, SAMSN1, RNASE3, ACTN4, MIDEAS, SNX9, USP9X, BICRAL, ENTPD5, JARID2, NOL4L, SLC25A17, GABBR1, PHF6, VKORC1L1, ASPH, UBA6, RASSF3, RAB3GAP1, EIF2S2, RPS6KC1,
MAP4K4, NFATC2IP, ZCCHC7, SCAF11, NUP58, AXIN1, FRYL, UBE2Z, GFPT1, USP32, VPS13D, RAB1A, SESN1, ARHGAP24, XRCC5, FAM178B, MYH9, TAF2, ADGRL1, PHF21A, PALS2, TTI1, REV3L, DDX17, MTFR1,
OGDH, ABL2, H3-3B, HNRNPU, MRPS18B, ATG7, ZNF326, LARS1, R3HDM2, TPST2, TMC6, HSP90AA1, ABO, SCARB1, NUP98, CCNY, DTNBP1, XYLB, TEAD1, HPS5, EXOC4, RAB7A, ADAM10, NRDC, KIF18B
